CPC007 A375 24H-geldanamycin-10.0
Homo sapiens, Enrichr library LINCS L1000 Chem Pert

Set type: genes differentially expressed after treatment with a drug or compound
Resource: https://clue.io/

Up-regulated or higher (136):
AAK1, AARS1, ABHD6, ACBD3, ACD, AFF1, AKAP13, AMOT, ANK1, APOE, ARID4B, ARL4A, ARSD, ASAP2, ATOSB, ATP5PO, BRD3OS, BTD, BTF3P11, C21orf91, C6orf62, CA3, CARHSP1, CBLL1, CCDC177,
CCDC25, CCKBR, CDC14A, CDK1, CGA, CHRNA2, CLK2, CMAS, CMPK1, CNTN2, CRYZ, CYP1A2, CYP2E1, DCAF11, DDB2, DGCR6L, DICER1, DLGAP2, DRD3, DTL, DTNA, DTX2, EHD2, EI24, EID1,
ELAVL2, ELK1, EMG1, ENC1, EPS15, ETV2, FAM163A, FBLN1, FBXO9, FNDC3B, GMFB, GNL3L, GOLGA1, HAVCR1, HLA-F-AS1, HSPA1L, HSPH1, HTR2C, HTR3A, HUS1, IDUA, IFNW1, IFT74, IFT81, IGFBP1,
IGHM, IL16, IMPDH1, INTS9, ITCH, KAT8, KBTBD2, KCND2, KLHL26, KRT31, LDB1, MAP3K7CL, MAP7D1, MAPRE3, MARS1, MCOLN1, MELK, MOCS2, MTHFR, MYCBP2, NAV2, NPAS1, NPM1, NPM3, NR1H2,
NR3C1, NRG1, NSUN5, NTRK1, NUP214, NUS1P3, P2RY2, PAGR1, PGAM1, PKP3, PPIA, PRR14, PSME3IP1, PTPN12, RBCK1, RECK, RFC5, RIPOR1, RTN3, SASH3, SEC23A, SHB, SLC27A3, SNTB2, SPAG7,
STXBP1, SUGCT, TAF1D, TAX1BP1, TBC1D1, TIMP3, YIPF1, ZKSCAN4, ZNF839, ZNRF4, ZZEF1

Down-regulated or lower (252):
ABHD2, ABLIM1, ACRV1, ACSBG1, ACTB, ACTG1, ACTR5, ADAM12, ADAM22, ADAM23, ADAMTS7, ADAR, ADCY2, AICDA, AKR1C1, AKT1, ALAD, ALOX12, ALOX12B, ALX3, AMACR, AMDHD2, AMFR, ANKRD27, ANO1,
ANO10, ANO2, AP1M2, AP1S1, AP4S1, APAF1, APPBP2, AQP1, ARAP3, ARHGAP19, ARHGAP22, ARHGAP25, ARHGAP26, ARHGEF40, ARID1A, ARIH2, ARL1, ASB1, ASIC2, ASMTL, ASNS, ASPH, ATG12, ATP2C1, ATP5MJ,
ATP6V1D, ATXN7L1, BBX, BCLAF1, BDH2, BET1, BGN, BHLHE40, BICD2, BNC1, BOP1, BRCA2, C10orf95, C2, CA4, CACNA1I, CACNB1, CACYBP, CAD, CALD1, CALU, CARMIL1, CCDC144A, CCL5, CCR9,
CD6, CD69, CD86, CDC14B, CDC16, CDC40, CDH18, CDK17, CDK2, CDKL5, CDKN2D, CDV3, CEP135, CEP85, CES3, CHAT, CHMP1B, CHN2, CHRNG, CIAO1, CNOT4, CNPY2, COL10A1, COL11A1, COL16A1,
COL4A6, COL5A1, COPE, CPNE6, CPS1, CROCCP3, CTTN, CYP3A43, CYP3A7, DAXX, DCUN1D4, DDR1, DEGS1, DEPDC5, DFFB, DICER1, DLD, DLX4, DNAH9, DNAJC9, DOC2B, DOCK5, DSCC1, DUSP3, EED,
EGFR, EHMT1, EIF2B3, EIF4EBP1, ELF5, ELMO1, ENPP1, EPB41L1, EPHA2, EPHA3, EPM2AIP1, EPN1, EPS8L2, ERAP1, ESRRA, FAM149B1, FAM153A, FAM50A, FERMT2, FGFR1, FMO2, FN1, FOLH1, FOXG1, FOXO3,
FRAT2, FUBP1, FXYD3, FXYD5, GABPB1, GABRA5, GABRG2, GABRR2, GAPDHS, GARNL3, GATA3, GCAT, GFER, GFI1B, GFPT2, GK, GMIP, GML, GMPR2, GNB3, GNPDA1, GPX7, GRIN1, GTF2A1, GTF3C2,
GUCY1A2, GYG2, H2AC8, H2BC9, HCN2, HDAC6, HES1, HFE, HIF1AN, HLA-DMA, HNRNPH3, IGFBP6, IKBKB, IKBKE, IL1B, IL4R, ITIH3, KCNN2, KHDC4, KIAA0753, KIF14, LAGE3, LAMA3, LINC01565, LYRM1,
MAP3K4, MBTPS1, MSH6, MYL9, NALF1, NALF2, NDUFS3, NENF, NPBWR2, NPRL2, NPRL3, NRXN2, NTRK2, NUMA1, OXCT1, PEBP1, PLS1, PLXNB2, PMP22, PNLIPRP2, POU4F3, PPP1R7, PPWD1, PRDM2, PSME2,
PSMG1, PTK2, PTMA, PTPN1, PTPN21, PTPRC, PUF60, RAB11FIP2, RAB27A, RASA1, RC3H2, RNH1, RPL23AP7, RUVBL1, SACK1E, SATB1, SH3BP5, SMARCA4, SPRING1, STAT5B, TDRD3, TFDP1, TIMM17B, TSPAN3, TWF2,
WASF3, ZNF443
